Organism: Mus musculus
Source: Enrichr library Gene Perturbations from GEO
Set type: genes differentially expressed after knockdown, knockout, mutation or overexpression of the named gene
Resource: http://www.ncbi.nlm.nih.gov/geo/

Up-regulated or higher (428):
Nap1l2, Fbxo17, Nxt2, Ago4, Fgf14, Cenpc1, Akap12, Vegfc, Tmem178b, Rps6ka6, Hap1, B3gnt5, Slbp, Dcx, Hk1, Klf11, Zfp697, Dctd, Plxnc1, Ctbp2, Pcdh17, Pdcl, Dlx1, Decr2, Rnf115,
Col4a4, Olfm1, Prr13, Celf4, Kdm2b, Itga6, Wsb1, Arpin, Marchf1, Elavl4, Asb4, Ralyl, Gatm, 2810405F15Rik, Dcc, Cdh4, Klf6, Atp11b, Ormdl1, Pcdh8, AW549877, Chd5, BC023969, Hspa1a, Cadps,
Slc18a2, Itgb8, Ankrd29, Th, Asic2, Dlx2, Hexb, Hsph1, Syn1, Ctxn2, C030034E14Rik, Cadm1, Angpt1, Spata13, Pclo, Rgmb, D2Ertd612e, LOC553096, Pnoc, A430061O12Rik, Cep120, Pcdh9, Cxcr4, Zfp608, Sorcs3,
Katnal1, Ly86, Mapk1ip1l, 5930436O19Rik, Tmem230, Khdrbs2, Syt9, Ssbp3, Pik3r3, Gng2, Ergic2, Smad1, Pnma8a, Tshz1, Tmem45a, AI836737, Tyrobp, Rhob, Lrfn2, Kctd12, Cited2, Fmnl2, Purg, Ebi3, Meg3,
D9Ertd306e, C77370, Tafa2, Dync1i1, Clstn2, Nap1l3, Tshz2, Rpp25, Cd44, Ntsr1, Kif26b, Dnajc15, Sap30, Runx1t1, Mtpap, E430010N07Rik, As3mt, Rabl2, Cdh11, Dact1, Cbfb, Mfap1a, Gigyf2, Gstm5, Epha5,
Lonrf2, Pou3f4, Pdzrn4, Pcdhb17, Sez6l, Scgn, Dpp10, Nelfb, Hivep1, Gkap1, AW551984, Zfp946, Ypel2, Nln, Rims1, Nell1, Lyz1, Sirt1, Grik3, Clmp, Serpini1, Fos, Reno1, Pik3ca, Sp3,
Hook1, Klf10, Appl2, Phlda1, Igsf21, Grin3a, Fat4, Lin7c, Gad1, Dner, Ptprg, Cd83, Slitrk4, Tsen15, Gabra3, Resp18, Snhg14, Trrap, Rprm, Mfsd6, Tiparp, Elavl2, Lhx6, Pacsin2, Glra2,
Gm5148, Otor, Dzank1, Snx8, Copg2os2, LOC100504348, Bcl2l11, Unc5d, Evi5, Nt5dc3, Rnf152, Zfp804a, Fhod3, Cyb5b, Lmo1, Psmb10, BC017158, Slc6a1, H1f4, LOC552911, Nts, Manba, GM19346, Eif2s3y, Hsdl2,
Rnase4, Nek3, Map1b, C030027H14Rik, Ntm, Frmd6, 9930031P18Rik, Bnc2, Itih3, Vxn, Prr3, Cdh22, Plagl1, Smug1, Dusp4, Prom1, Cdkn1a, Zdbf2, Ppm1e, BB211804, Lrrtm3, A230103L15Rik, Sanbr, Nnat, Gm2590,
Kdm1b, Mir100hg, Bmper, Zfp768, Gabrg2, Grm4, Krt1, C1qa, Tnrc6b, A730073F16RIK, Cdh2, Pakap, Prkg1, Pak3, Syt13, Pank4, Rhou, Abracl, Lamtor5, Zfhx4, Xpr1, Dlx6os1, Srsf10, Vat1l, Apbb2,
Dlx1as, Sinhcaf, AI606473, Gm8615, Tab3, Oma1, Tenm1, Ldoc1, 6330415B21Rik, Cadps2, Pacrg, Spsb4, 2010315B03Rik, Fem1b, Zscan26, Zcchc12, Tceal1, Plin2, Pus1, Insyn2b, Gyg1, Vstm2a, Negr1, Peg3, Sesn3,
Zbtb12, Gm17750, Calb2, Nkain4, Phyhipl, Slc5a3, Cntnap4, Pgm2l1, Mex3b, Rbm39, Mpped2, Efnb3, Amy1, Rbp1, Shb, Vwc2l, BC068157, Gtf2ird2, Abhd14a, Selenop, Zfp326, B930095G15Rik, C1qb, Plcxd3, Crh,
Ppm1h, Mlf1, 4933431E20Rik, Myo16, Coprs, Ptpro, Snhg11, Sat1, Rsbn1, Shd, Scg2, Fam169a, Arrdc3, Pls3, Lrrc75b, Slc39a10, Hpcal1, Zfp760, Smarca1, Kcna5, Mest, Cbln4, D19Ertd409e, Bnip3, Ethe1,
Zfp503, Nrp1, 2310058N22Rik, Nkain2, Dzip1, Nefm, Tspoap1, Nap1l5, Rab2b, B930068K11Rik, Nefl, Fam199x, Olfm3, Gnai1, Lrrc58, 2010109K09Rik, 9630010G10Rik, Syn3, Tnr, Retreg1, Dmxl2, Rimklb, A930035E12RIK, Upf3b, Sema3c,
Ahi1, Ddx3y, Pbx3, Dlk2, Zfp521, Gad2, AW493563, Ccdc88a, Aff2, Ddc, Kcnd3, Cntn5, Lancl3, AI956758, Lonrf3, Rbbp9, Rdh10, Dlk1, Nt5dc2, Slc4a10, Cpsf6, St6gal2, Camk1, Hspa1b, Mettl8,
Cxxc5, Id4, C430003N24Rik, Zup1, Dhdh, Dzip3, Gfra1, Mapk8, Bbs1, GM20120, Crim1, Sptssa, Irs1, Nova1, Fign, Slc36a4, Zfhx3, Mid1ip1, Lbr, Grm3, Lhx8, Lrrn3, Eif1ax, Dancr, Ccdc50,
Ebf1, Amz1, LOC100504837, Lnx1, Sec61a2, Gpr153, Cntln, Kitl, C77673, Dubr, A330076H08Rik, Cat, Echdc1, Ecel1, Usp33, Phyh, Ephb6, Marchf8, Zfp704, Ppp1r26, D530037H12Rik, Opcml, Txnip, Rnf138rt1, Slc25a36,
Khdrbs3, Jun, Bmp2

Down-regulated or lower (171):
Tox2, Smim15, Dbp, Lrrc42, Plcd3, Dclk3, Myc, Nexn, Avpi1, Nrros, Slc24a3, Fbxo32, Pycr2, Ndufaf2, Rprml, Kcna1, Gnb4, C230098O21Rik, 1600020E01Rik, Cracdl, Myo5b, Stard10, Actr3b, Vldlr, Pla2g7,
Inf2, Synpr, Zfand4, Strip2, Drd1, Hddc2, Ldb2, Itpka, Akr1b8, Neto1, Egr3, Nrtn, Srm, Adcy1, Marchf11, Dusp14, Nup37, Lmo7, Col6a1, Lst1, Fez2, Crabp1, Grhpr, Arhgdib, Pde10a,
Plcxd2, Hebp1, Mmp17, Fhit, Prkca, Sult2b1, Nectin3, 2810416G20Rik, Ptk2b, Syt10, Brinp3, Xist, Grem2, Serpine2, Tuba4a, Kcna4, Gng7, Gemin6, Gabrd, Sgpp2, Fastkd5, Gpr6, Ptrhd1, Ankrd49, Rxrg,
Ap3s1, Itgb1bp1, Tsen54, Plekhg2, Asb2, Ddias, 2310076G05Rik, Dmkn, 2410006H16Rik, Tpst1, AY036118, Arpp21, Tmem165, Lratd2, Mak16, Dynlt3, Mef2c, Tor2a, Sertad4b, Plxnd1, Thy1, Kcnip2, Ppp1r1b, Ttr, Ngef,
Amn, Rasal1, Reln, Snhg6, Gm10710, Trim25, Gk5, Lamp5, Tmem158, Ddn, Fstl1, Syndig1l, Rasgrp2, Nans, Nrgn, Stk26, Fam241a, Lpl, Cntn3, Accsl, Pcp4l1, Bcl11b, Zbtb11os1, Tcfl5, Ahcy,
Card19, Ankrd63, Rasl11b, Rasgrp1, Ido1, Actn2, Wfdc18, Hint2, Slc22a3, C030011L09Rik, Man1a, Cxcl14, Gda, Osbpl3, Tesc, Crip2, Ppp1r14a, Thbs3, Synm, Galnt18, 1700097N02Rik, Selenom, Ndufb10, Pantr1, Sh3bp4,
Cnn2, Acrbp, Gmpr, Tmem269, Zswim7, Slc35d3, Nudt8, Crlf1, Cpap, Hey1, Pars2, Frem2, Nenf, Hs3st5, Entpd3, Prmt8, Ccdc107, Htr1b, LOC100040377, Lefty2, Lgi2

Gene set: Bcl11b KO mouse GSE9330 sample 28
Study: GSE9330
